Organism: Homo sapiens
Source: Enrichr library LINCS L1000 Chem Pert
Set type: genes differentially expressed after treatment with a drug or compound
Resource: https://clue.io/

Up-regulated or higher (4):
BEND5, SGF29, ATP2B1, FZD1

Down-regulated or lower (9):
- FGFR2 (fibroblast growth factor receptor 2)
- IGHM (immunoglobulin heavy constant mu)
- ASRGL1 (asparaginase and isoaspartyl peptidase 1)
- FPGS (folylpolyglutamate synthase)
- DICER1 (dicer 1, ribonuclease III)
- HSPH1 (heat shock protein family H (Hsp110) member 1)
- LPGAT1 (lysophosphatidylglycerol acyltransferase 1)
- PHGDH (phosphoglycerate dehydrogenase)
- MELK (maternal embryonic leucine zipper kinase)

Gene set: CPC014 A375 6H-hy-10344-10.0
